Organism: Homo sapiens
Source: Harmonizome dataset NIBR DRUG-seq U2OS MoA Box Gene Expression Profiles
Set type: drug perturbation
Association: gene-drug perturbation associations by differential expression of gene following drug perturbation
Measurement: gene expression by RNA-seq

Increased expression (18):
PPDPF, CDC20, RPS5, FAHD2B, SF3B6, FAU, RPL41, LGALS1, ADRA1D, POLR2L, RNF181, RPS9, DNAJC4, S100A6, TPM2, ATP5F1E, LSM7, UBB

Decreased expression (4):
RASSF4 ANO2 TTC17 VARS2

Set: AA-91-SB25_0.01uM
Dose=0.01uM, Nms-P715, Ttk protein kinase inhibitor targeting TTK (Novartis, 44556162)
Link: https://pubchem.ncbi.nlm.nih.gov/compound/44556162
